Organism: Homo sapiens
Source: Enrichr library HDSigDB Human 2021
Set type: gene signatures collected for Huntington's disease research
Resource: https://www.hdinhd.org/

Genes (23):
- BGN (biglycan)
- COL1A1 (collagen type I alpha 1 chain)
- COL1A2 (collagen type I alpha 2 chain)
- COL3A1 (collagen type III alpha 1 chain)
- COL4A1 (collagen type IV alpha 1 chain)
- CXCL1 (C-X-C motif chemokine ligand 1)
- CXCL12 (C-X-C motif chemokine ligand 12)
- CXCL2 (C-X-C motif chemokine ligand 2)
- CXCL3 (C-X-C motif chemokine ligand 3)
- DCN (decorin)
- FSTL1 (follistatin like 1)
- IGF2 (insulin like growth factor 2)
- IGFBP5 (insulin like growth factor binding protein 5)
- ISLR (immunoglobulin superfamily containing leucine rich repeat)
- MDK (midkine)
- MICOS10-NBL1 (MICOS10-NBL1 readthrough)
- NBL1 (NBL1, DAN family BMP antagonist)
- NID2 (nidogen 2)
- PTGDS (prostaglandin D2 synthase)
- PTX3 (pentraxin 3)
- SERPINF1 (serpin family F member 1)
- VASN (vasorin)
- VTN (vitronectin)

Set: Ligands Encoding Genes Enriched In Pericytes PMID25186741
Study: PMID:25186741
